Set: pentoxifylline-6021
Species: Homo sapiens
Database: Harmonizome dataset CMAP Signatures of Differentially Expressed Genes for Small Molecules
Set type: small molecule perturbation
Association: gene-small molecule associations by differential expression of gene following small molecule perturbation
Measurement: gene expression by microarray

Increased expression (99):
- TGFBR1 (transforming growth factor beta receptor 1)
- BCAT1 (branched chain amino acid transaminase 1)
- GNG7 (G protein subunit gamma 7)
- WNT6 (Wnt family member 6)
- PRR5 (proline rich 5)
- DFFB (DNA fragmentation factor subunit beta)
- RECQL5 (RecQ like helicase 5)
- LTBP4 (latent transforming growth factor beta binding protein 4)
- RETREG1 (reticulophagy regulator 1)
- ITPR2 (inositol 1,4,5-trisphosphate receptor type 2)
- RFTN1 (raftlin, lipid raft linker 1)
- OXCT2 (3-oxoacid CoA-transferase 2)
- LIMCH1 (LIM and calponin homology domains 1)
- COPG2IT1 (COPG2 imprinted transcript 1)
- MPP3 (MAGUK p55 scaffold protein 3)
- FADS3 (fatty acid desaturase 3)
- CYP4F11 (cytochrome P450 family 4 subfamily F member 11)
- KCNK12 (potassium two pore domain channel subfamily K member 12)
- TCL6 (T cell leukemia/lymphoma 6)
- FMO5 (flavin containing dimethylaniline monoxygenase 5)
- TSC22D2 (TSC22 domain family member 2)
- PRKCA (protein kinase C alpha)
- TCF25 (TCF25 ribosome quality control complex subunit)
- RNF39 (ring finger protein 39)
- PRLR (prolactin receptor)
- TPMT (thiopurine S-methyltransferase)
- RAD54B (RAD54 homolog B)
- MAPK8 (mitogen-activated protein kinase 8)
- POPDC3 (popeye domain cAMP effector 3)
- EMID1 (EMI domain containing 1)
- ANGEL2 (angel homolog 2)
- TUBA3C (tubulin alpha 3c)
- SNN (stannin)
- ATP10B (ATPase phospholipid transporting 10B (putative))
- ZNF37BP (zinc finger protein 37B, pseudogene)
- PDLIM7 (PDZ and LIM domain 7)
- VIPR1 (vasoactive intestinal peptide receptor 1)
- BIN1 (bridging integrator 1)
- RHOBTB2 (Rho related BTB domain containing 2)
- EDN3 (endothelin 3)
- TONSL (tonsoku like, DNA repair protein)
- CUL7 (cullin 7)
- NOL12 (nucleolar protein 12)
- GNRHR (gonadotropin releasing hormone receptor)
- NUP214 (nucleoporin 214)
- GAB1 (GRB2 associated binding protein 1)
- BICDL1 (BICD family like cargo adaptor 1)
- DUSP2 (dual specificity phosphatase 2)
- ZNF419 (zinc finger protein 419)
- EPHB2 (EPH receptor B2)
- DUSP6 (dual specificity phosphatase 6)
- S100A2 (S100 calcium binding protein A2)
- TAPBP (TAP binding protein)
- RNF208 (ring finger protein 208)
- KHDRBS2 (KH RNA binding domain containing, signal transduction associated 2)
- GPR137 (G protein-coupled receptor 137)
- LOXL3 (lysyl oxidase like 3)
- F7 (coagulation factor VII)
- SUGP1 (SURP and G-patch domain containing 1)
- MYBPC3 (myosin binding protein C3)
- TGFB1I1 (transforming growth factor beta 1 induced transcript 1)
- CGA (glycoprotein hormones, alpha polypeptide)
- GPER1 (G protein-coupled estrogen receptor 1)
- SH3BP2 (SH3 domain binding protein 2)
- SPHK2 (sphingosine kinase 2)
- METTL16 (methyltransferase 16, RNA N6-adenosine)
- ZNF362 (zinc finger protein 362)
- G6PC3 (glucose-6-phosphatase catalytic subunit 3)
- BORCS6 (BLOC-1 related complex subunit 6)
- KIF25 (kinesin family member 25)
- LINC03124 (long independently transcribed non-coding RNA 3124)
- MYO9B (myosin IXB)
- GLS (glutaminase)
- SNX13 (sorting nexin 13)
- IL4R (interleukin 4 receptor)
- MDM2 (MDM2 proto-oncogene)
- OSBPL10 (oxysterol binding protein like 10)
- TM2D1 (TM2 domain containing 1)
- PPFIBP1 (PPFIB scaffold protein 1)
- GGT1 (gamma-glutamyltransferase 1)
- RPL23AP32 (ribosomal protein L23a pseudogene 32)
- ZFP36L2 (ZFP36 like 2 zinc finger CCCH-type)
- MED16 (mediator complex subunit 16)
- H2BC14 (H2B clustered histone 14)
- FCGBP (Fc gamma binding protein)
- APP (amyloid beta precursor protein)
- NMT1 (N-myristoyltransferase 1)
- ZZEF1 (zinc finger ZZ-type and EF-hand domain containing 1)
- LAMC2 (laminin subunit gamma 2)
- PLCB1 (phospholipase C beta 1)
- SRSF7 (serine and arginine rich splicing factor 7)
- KCNN1 (potassium calcium-activated channel subfamily N member 1)
- SLC17A2 (solute carrier family 17 member 2)
- MDM4 (MDM4 regulator of p53)
- H4C8 (H4 clustered histone 8)
- TRIM3 (tripartite motif containing 3)
- TIMM17A (translocase of inner mitochondrial membrane 17A)
- IFI35 (interferon induced protein 35)
- STATH (statherin)

Decreased expression (97):
A4GALT, ABCC2, ACTA1, ADAM23, ADGRE5, AFAP1, ALPK1, AMH, ANKEF1, ARRB1, ASH1L, ATG16L1, ATP8B1, BMERB1, C6orf47, C8ORF60, CD83, CDON, CHKB, CHRM3, CIDEB, CST4, CXXC4, CYP17A1, CYP1A1,
DGAT1, DNAH17, DRC9, DRD1, DSPP, EFNA3, FADS2, FGL1, FLCN, GABRR2, GINS4, GPR3, HOXD11, HSPA1L, IFI6, IFIT1, ITPKB, KCNC1, KIAA0319L, KIAA0894, LIN7B, LOC100286895, LOC729164, LRRTM2, LTC4S,
MEGF8, MITF, MMP2, MRAS, NACA2, NAG18, NDUFAF5, NIPAL2, NKX3-2, NOD1, NPFFR1, NXPH4, OSMR, PCDHA5, PDE6C, PKD1L1-AS1, PLA2G3, PLCB3, PLEKHA6, PLEKHG6, POM121, POMT2, PPP1R3C, PREX2, PRF1,
PRRG4, RAB3IL1, RFXAP, RGS2, SAMD9, SDC3, SENP7, SERGEF, SOX12, TBX19, TDRD1, TENT5C, THBS3, TMEM212, UNC119, VASH1, VAV1, VCPIP1, VNN2, XK, ZFP37, ZNF652
